CPC006 SKMEL28 6H-px12-30.0
Homo sapiens, Enrichr library LINCS L1000 Chem Pert

Set type: genes differentially expressed after treatment with a drug or compound
Resource: https://clue.io/

Up-regulated or higher (71):
HLF KRT12 PRLR GABPB1 NCAPD2 HSPH1 CD40 PBX1 CDK10 CCHCR1 CEP57 ITGBL1 PTMA PRDM10 MYO1F ANGEL2 NR4A2 KNL1 TAPBPL INSL4 WDR7 IMPG1 PMEPA1 HAVCR1 INF2
BCKDHB IGFBP1 CCND2 ASB4 PRCP BTF3P11 CAPN3 PPIA TAF5L DTNA KCNJ12 HNRNPR NTRK2 CALCRL UBE2C ARHGAP22 ARID4B ADGRE5 BCL2L10 HLTF TOX4 RPA2 H2BC8 PRL C11orf71
RAB27A GM2A BBS7 ZNF768 CALY ARHGAP19 PRKCI INTS9 KRT4 TG IGHM LBR CHKB RFC5 TBC1D1 DIPK2B PRDM16 MAPRE3 IFT81 MELK ECEL1

Down-regulated or lower (70):
- NALF2 (NALCN channel auxiliary factor 2)
- OXCT1 (3-oxoacid CoA-transferase 1)
- CCL17 (C-C motif chemokine ligand 17)
- ARMC9 (armadillo repeat containing 9)
- EIF4B (eukaryotic translation initiation factor 4B)
- BHLHE40 (basic helix-loop-helix family member e40)
- ABCD1 (ATP binding cassette subfamily D member 1)
- CA4 (carbonic anhydrase 4)
- ARHGAP25 (Rho GTPase activating protein 25)
- BHMT2 (betaine--homocysteine S-methyltransferase 2)
- DZIP1 (DAZ interacting zinc finger protein 1)
- DKC1 (dyskerin pseudouridine synthase 1)
- ENOPH1 (enolase-phosphatase 1)
- COL18A1 (collagen type XVIII alpha 1 chain)
- DNTTIP2 (deoxynucleotidyltransferase terminal interacting protein 2)
- STX1A (syntaxin 1A)
- ACAT1 (acetyl-CoA acetyltransferase 1)
- HDAC3 (histone deacetylase 3)
- ADCYAP1 (adenylate cyclase activating polypeptide 1)
- RHOV (ras homolog family member V)
- DAP (death associated protein)
- DPM2 (dolichyl-phosphate mannosyltransferase subunit 2, regulatory)
- TFDP1 (transcription factor Dp-1)
- GDPD5 (glycerophosphodiester phosphodiesterase domain containing 5)
- CNOT8 (CCR4-NOT transcription complex subunit 8)
- APLNR (apelin receptor)
- APC2 (APC regulator of Wnt signaling pathway 2)
- CXCL5 (C-X-C motif chemokine ligand 5)
- HROB (homologous recombination factor with OB-fold)
- ASAP3 (ArfGAP with SH3 domain, ankyrin repeat and PH domain 3)
- ATP13A1 (ATPase 13A1)
- CD6 (CD6 molecule)
- DAXX (death domain associated protein)
- HBB (hemoglobin subunit beta)
- CNTLN (centlein)
- CD7 (CD7 molecule)
- IL4R (interleukin 4 receptor)
- CPNE6 (copine 6)
- ARHGAP33 (Rho GTPase activating protein 33)
- HGF (hepatocyte growth factor)
- AGXT (alanine--glyoxylate aminotransferase)
- CREM (cAMP responsive element modulator)
- IQGAP1 (IQ motif containing GTPase activating protein 1)
- CYP2A7 (cytochrome P450 family 2 subfamily A member 7)
- HDAC6 (histone deacetylase 6)
- CHRD (chordin)
- ATXN7L1 (ataxin 7 like 1)
- SKIC2 (SKI2 subunit of superkiller complex)
- CCR2 (C-C motif chemokine receptor 2)
- AAK1 (AP2 associated kinase 1)
- QTGAL (queuosine-tRNA galactosyltransferase)
- ALDH6A1 (aldehyde dehydrogenase 6 family member A1)
- GNPDA1 (glucosamine-6-phosphate deaminase 1)
- EYA2 (EYA transcriptional coactivator and phosphatase 2)
- RRAGA (Ras related GTP binding A)
- CDC6 (cell division cycle 6)
- BLVRA (biliverdin reductase A)
- PYCR1 (pyrroline-5-carboxylate reductase 1)
- EHD3 (EH domain containing 3)
- FBXO5 (F-box protein 5)
- APIP (APAF1 interacting protein)
- MAPKAPK5 (MAPK activated protein kinase 5)
- MINDY1 (MINDY lysine 48 deubiquitinase 1)
- SUV39H1 (SUV39H1 histone lysine methyltransferase)
- ALX3 (ALX homeobox 3)
- APOE (apolipoprotein E)
- CSGALNACT2 (chondroitin sulfate N-acetylgalactosaminyltransferase 2)
- PLPP1 (phospholipid phosphatase 1)
- CYP20A1 (cytochrome P450 family 20 subfamily A member 1)
- WASHC3 (WASH complex subunit 3)
